# Supplemental, PMC5111403 (Tablesupplemental)

Organism: Homo sapiens
Source: Enrichr library Table Mining of CRISPR Studies
Set type: hits from tables of published CRISPR screens

Genes (2736):
USP39, MYO6, RPL19, PLXND1, RCOR1, RPLP0, ARHGEF2, TOMM70, LEMD3, UBAP2, GRWD1, HACD3, PPIB, EIF2S1, VDAC1, LGALS3BP, PRKG1, UTRN, CKAP5, KCTD12, MRPS10, CMPK2, URB1, RPL7A, HNRNPA3,
UBA1, VASP, PRR14, PSMC5, HNRNPK, PUM1, POGZ, THY1, TPRN, ZFR, HP1BP3, SSRP1, RAC1, SLC25A3, HSD17B12, ZFP91, NNT, FHL2, CDC27, RHOT2, KIF20A, NDE1, PITPNB, EIF4A1, NEDD4,
BABAM1, SRRM1, P3H1, PARK7, NMI, VPS26A, PABPN1, RALGAPB, RPS19, SERPINA1, POLR2G, MRPS2, CENPO, L3HYPDH, PON1, NSFL1C, HPRT1, KPNB1, TBC1D9, SEMA7A, MRPS5, PSME2, RBM4, CLIC4, CENPC,
RABL6, LSM14A, AKAP13, ARPC4, VTA1, PAPSS2, TJP2, WDR36, KDM2A, TAF5, CD2AP, GNA11, PAK1IP1, HSPD1, IARS1, GREM1, DAP3, PRPS1, CHCHD6, TMSB4X, ABCD3, PRRC2C, CSNK2A2, MRPS27, OASL,
DYNLT1, ITIH3, GSN, DDX1, RRP1B, SUN2, YTHDC1, GIPC1, UTP3, SNIP1, RPP30, EWSR1, PSMA7, HNRNPAB, PCM1, ACTR1B, ATP2A2, FBXO11, SF1, RER1, CAPN2, MGLL, TMA16, HECTD1, ANPEP,
PRKDC, RPS6KA3, APOE, DDAH2, RPS5, RSL1D1, MLEC, RICTOR, CHPF, DDX17, PPP6C, ACADVL, AP3D1, EXOSC2, RPL7, CEP192, RMI2, SLFN5, AK5, OXSR1, CFAP20, ZBTB7A, AP1M1, CTNNA1, RHEB,
CLINT1, HPS6, ABHD14B, CENPT, MVD, XPO7, HK1, SLC25A1, TAGLN2, H1-10, YWHAG, DNTTIP2, PRPF19, NNMT, RFTN1, SSB, KLK5, TNRC6B, SF3B3, AP2B1, ROCK1, AKR1C1, MRPS18B, GSTO1, TCF20,
FOSL2, DCAF7, PROS1, NIP7, SHCBP1, CWC22, MAT2B, MYCBP2, RCN1, RPS29, MTCL1, RPL34, COPS4, ZC3H7A, TRIOBP, TOP3A, S100A13, CCDC80, NELFB, CHMP2A, SPOUT1, SRR, EPB41L3, PHF5A, PGK1,
PPP1CB, DAPK3, ECPAS, RND3, LSM12, FAM133B, WWP2, ATP1A1, EPB41L5, PALLD, SUV39H1, EXOSC5, TARBP2, RCL1, PRPF6, CSTF3, WRNIP1, EXOSC7, LRPPRC, PPM1G, NCBP3, MYDGF, THOC1, TRIM26, XRN1,
TRIM3, NUP188, SAMM50, RNF2, CUL2, CENPQ, CDC73, S100A7, LARS1, S100A14, TMOD2, CTSD, RUVBL2, PURA, USP14, KPLCE, NAA40, UBQLN2, ARHGEF40, GMPPB, ZNF598, COL15A1, NUP37, DRG1, CHMP3,
RFLNB, DDRGK1, S100A16, MGST1, MOV10, PCNT, NIT2, LOXL4, NLE1, RPN1, DDX18, CHD1, EMG1, TIMP3, FAF2, PSMA4, HERC4, DDX56, CORO1C, TSPYL5, ARHGEF10, AP1G1, BCAS2, ECM1, REXO4,
MRPL18, SNAP23, PPIL1, RPS19BP1, INF2, NLRC3, THOC6, EXOC1, KDM1A, RPL14, HMG20A, KIF4A, LSG1, CD59, LEO1, GSDMA, EIF4G2, ARFGAP2, DCD, SP110, LYAR, RPL29, MBNL1, ZNF22, DLAT,
MYO15A, PIK3R1, NPM3, RPL18A, LARP1, CHCHD3, DNPEP, ARHGEF17, BASP1, PRDX2, ZP4, SRSF3, TRIM21, CNOT9, AGO1, RELCH, TRMT6, ACBD3, ELAVL1, SCAF1, RACGAP1, GLRX3, ALOX12B, DNAJB12, MMP2,
GTPBP4, SFN, WDR82, PSMD3, ACO1, PGAM1, MSI2, WDR77, FUBP1, DHX29, ORMDL2, EIF1AY, TPP2, PRMT1, MMP14, SMU1, CARD19, NUP85, SARS1, KIF1C, LGALS3, IKBIP, PARP4, PWP2, PLPP3,
PXN, GSR, ESF1, MVP, IMP4, LIG3, MTPN, KIAA1217, EIF4H, PARVA, PPP3CA, ACTR1A, CLU, SBSN, PRRC2A, RPS28, DNAJB2, GBP1, TMPO, SYNCRIP, CSNK2B, NT5C3A, RBM5, SACS, RFC3,
LMF2, CYP51A1, JCAD, SUGT1, RCC1, DDX51, CNDP2, DNAJA2, SNRPB2, SRP72, TNFAIP3, MAP4, RAB1A, NEK7, MTX3, RPP38, PLOD2, RACK1, G6PD, PHB2, IGF2R, EIF3G, CPSF3, SRGAP1, TCOF1,
UTP25, POLR2B, UBA7, SERPINB12, MCM3AP, FRYL, TOE1, MRPS31, H1-4, ARPC5L, FSCN1, RBM7, IL36G, ANKRD17, SNX33, COXFA4, CMAS, RPL23A, RSAD2, RAD52, APPL2, GRHPR, OAS2, NMNAT1, ARMCX3,
IFI35, PARP9, DNMBP, CBX4, AIMP1, MYO5A, ACSL4, GNAS, PINX1, MAT2A, SRSF9, YTHDF3, PSMA2, GOLIM4, DTNA, UPF1, YWHAZ, FLNB, DCTN4, EIF3A, ATXN2L, NENF, SARNP, RPS15, USP15,
PSMD14, RBBP7, PQBP1, ZFP36L1, UGP2, TRAP1, IFIT5, RIPK1, COL16A1, RRP8, MYL6, RNF31, HDLBP, ACSL1, PSMC4, YKT6, CD63, EEF1D, SETSIP, PPCS, HSD17B10, EIF3F, GANAB, RRP1, ATXN2,
AHNAK2, ZNF512, LRRC47, FKBP9, PGAM5, GAPVD1, PRR11, FRG1, MTDH, TOMM34, HMOX2, CDK1, BZW1, AP2M1, ZNF185, WDR83, TNS2, RPS20, MTCH2, SRSF4, UCHL3, TOR1AIP1, SNRNP27, DARS1, UTP20,
MRPS26, PRAF2, DNAJC9, EIF4G3, ALDOC, NUDC, GOLGA3, MAPKAP1, PFDN2, DLST, CHTOP, EIF3K, WDR43, PDCD6, CCPG1, NUP43, TUBB, SF3B6, SCIN, ZC3H7B, TAX1BP1, HELZ, EHD2, EFCAB14, POLR2H,
UBAP2L, PTCD3, SDC1, SRSF2, ZNF207, RCN3, SUZ12, APPL1, BMS1, TFG, PSMC1, DNAJC13, RPL23, SNX2, CCN1, SECISBP2L, NAP1L4, PRPSAP1, TSPYL1, RAB3GAP2, SEC11A, MAP1B, AIFM1, AIDA, PES1,
SYMPK, DNAJC11, EXOC5, MACROH2A1, HDAC2, EIF2S3, CACNA2D1, CTR9, GZF1, PPIH, PSMA5, FLNA, MEAK7, AHCY, EXOC8, STOM, DHX16, TBK1, MYOF, MTOR, DYNC1H1, DNM2, KLHL7, HNRNPU, A2M,
PPP2R2A, QSOX2, SLAIN2, BLVRA, KPNA3, ZCCHC17, SEC31A, G3BP1, POR, KIF1B, PLCB3, RPS26, ATAD3A, MYG1, STRN3, AIFM2, MRPS22, AQR, RBM6, MCM2, UNC45A, TPI1, TWF2, LOXL2, TRA2A,
RAB31, RARS1, SMURF2, EXOSC9, MYO1C, H2AC18, KMT2A, MYO18A, RBM12, PHIP, AFDN, SGCD, SLIT2, ZMYM4, SEC61B, ARPC1A, LAS1L, CALR, EXOSC4, TNS3, NT5E, RBM3, RPS25, CNTNAP1, POLR2C,
TUFM, RGS19, ATAD2, COL5A2, MRPS25, CFH, THRAP3, RPL36, PDIA3, FCF1, LAMP1, RNF213, RELA, ARF3, SRSF5, DDX52, SH3GLB1, GDI2, MOGS, ZNF771, AP3M1, ARHGAP21, DHX37, SPART, AKAP8L,
EHMT2, LMNB2, DDB1, SERPINE1, FLOT2, KAT7, GIGYF2, EPS15L1, HAL, FGG, RNF6, MRPL44, YTHDF2, FRMD6, SPATS2, LLPH, GSTK1, SUN1, EIF3E, PLK1, ELMO2, MYO1D, FLOT1, GARS1, EFL1,
MRPL15, HNRNPC, TMX3, RBM12B, EXOSC10, PLAA, PFN1, HNRNPR, HOXA9, FKBP10, MRPL38, CFL1, EPRS1, CALCOCO2, SQSTM1, GOT2, NFIC, VPS28, CAPZB, SDAD1, STAT2, CEP250, DSC3, WDR12, RRM2B,
ZC3H13, PGM3, STX7, COL12A1, HNRNPUL2, TASOR2, CHMP1A, CSNK1A1, PPFIA1, DKC1, HNRNPA1, IFRD2, XRCC5, RRP12, DICER1, RRP36, AMOTL2, DDX24, EXOSC1, WNK1, SF3B1, SPC24, UGGT2, COLGALT1, MRPL20,
VARS1, NRP1, UTP18, YIF1A, YY1, PTER, SEMA3C, RPS11, DOCK7, PPP1R9B, RBM39, EIF3B, ITGA2, TSLIG3A, MCM3, DHX58, FBN1, RIF1, NES, RPL13, ZKSCAN8, PHGDH, TLN1, EIF3L, TSFM,
PALM2AKAP2, MAGED2, PRPF3, TMX1, COPS7A, SRP19, KANK2, MRPL22, MPHOSPH10, SPEN, STMN1, CTNNB1, PGLS, NUMA1, CTTN, VPS16, GPNMB, FAM168A, PRPF8, CDCA8, TOR1A, SFSWAP, USO1, GLRX, NTPCR,
SHFL, NIFK, GSTP1, ELOB, CWC25, SENP3, CCDC61, LIMD1, TRIP4, PLOD3, ARHGAP24, PARP14, PTPN11, TRIP6, LUC7L3, SNX1, SERPINA12, NUCLEOLIN, PCID2, TUBGCP3, OGDH, CHST14, CAPNS1, TSG101, HMGCS1,
ARPC3, NUP155, NRAS, UQCRC2, WTAP, APEX1, PRDX3, ZCCHC9, WDR1, FNDC3A, ZNF609, MLF2, MAP1A, CTPS1, GORASP2, ATP6V1B2, SMPD4, GNL3L, ITIH4, PURB, PSMD4, SND1, FIP1L1, PPP6R1, SEC16A,
PDLIM7, FN1, RDH14, LRIF1, MTX2, CEP43, LRCH1, HCFC1, CRK, CC2D1B, PCK2, RPL35A, H2BC11, GTF2F1, SWAP70, DNAJB6, ERBIN, RPS8, SNRPE, FLG, NUBP2, SRP68, CPSF1, AGO2, PDXK,
TGM5, RAB23, TRIM46, LAP3, PDIA6, SF3B5, BAZ1B, DDX39B, GLUL, VCAN, ANXA1, B3GALT6, XPOT, PTBP1, RAD50, TPST1, PLEKHO2, DYNC1LI1, SEC13, MVB12A, MYBBP1A, SUGP2, HEBP1, DIMT1, TOR1B,
PRKAR2A, UBE3C, AMPD2, ANXA5, ARHGAP1, FOXF1, PCYOX1, WDR6, VDAC3, MCM5, BAG2, ACOT9, RPP40, RPS21, YWHAH, SNX3, ATP5F1B, GATAD2A, GIT2, PEG10, C1orf198, TBC1D17, ASCC3, FMR1, SERPINA3,
ALG5, EEF1A1P5, HELZ2, PA2G4, HARS1, PGRMC2, ATP6V1C1, RAB14, BUD13, DCTN1, PELO, RPF1, YTHDC2, MYO1E, MRPL9, PPWD1, HMGA1, TENT4B, SNW1, CNBP, SRPK2, LUZP1, CROCC, SRSF11, HIP1R,
ME1, ELOA, GPI, HMCN2, SRP54, CLPTM1, C4A, ANGPTL2, KPNA1, AHNAK, PSMB3, FMNL3, SLC25A10, DCTN5, CHID1, OPA1, MOB4, UBE2I, PPP4C, CNTROB, EEA1, CGAS, NDUFA9, RBM42, TOP2A,
ZG16B, NQO1, TSR1, CALHM5, NFAT5, SMTN, SMC3, C18ORF21, APOA1, KDM6B, DDX41, RALY, CHD2, DDX23, MYO1B, LCN2, YTHDF1, UBXN1, MMP1, TBCB, NCAPG, KTN1, CBLL1, ERAL1, EDF1,
RCC2, CDK5RAP2, TAX1BP3, GNAI2, AKAP17A, DHX15, RUVBL1, IGF2BP2, RBM15B, RPS17, RUFY1, U2AF2, GTF2I, USP36, KPNA4, DLG5, ARG1, LDHA, WDR76, AGRN, RPL27, TFB1M, TBL3, PAICS, CUL4B,
FAT1, COL6A2, NUP214, BANF1, RPL5, ACOT7, WDR44, SFPQ, FAR1, TGFB1I1, RBM28, LARP7, BRPF1, MACROH2A2, RANGAP1, CASP14, CAPN1, CTSA, BYSL, SAP18, UFL1, BUD23, HAUS8, ORMDL3, COPS2,
CTCF, STUB1, ELP1, DDX46, RIN1, PNP, PSMB7, ABHD10, ETFB, UBE2N, MPRIP, VWA1, FGF2, TENT5A, TAF9, GPATCH4, HSPA8, EEF2, VCL, C4BPA, PKM, CD3G, CFL2, SDC4, LRPAP1,
RPL28, STAT3, PDCD6IP, WDR3, PDLIM4, PSME1, SAMD9, UBA6, CAND1, ETFA, HNRNPUL1, SMC2, CPSF4, ASPH, MT2A, TWNK, USP9X, DCAF13, YWHAE, RPL18, CTSV, MOXD1, DNAJB1, FOCAD, P4HA1,
UTP6, ACAP2, PNN, TRIM41, BPIFB1, NUCB1, DIP2B, AAAS, COMT, ARL2, TEX10, PPIG, ACTL6A, CHERP, PGRMC1, ATP5F1C, POLDIP2, EIF2B4, DPYSL2, LRRC59, ZKSCAN5, MYO10, JAK1, TRIP12, PLS3,
TOP2B, HMGA2, IQGAP3, SDCBP, TXNL1, BZW2, PDIA4, TAGLN, PDHA1, AFAP1, DAD1, SEC61G, ELN, PARP1, CCN2, H2AZ1, TUT7, SUMO1, TCP1, IGF2BP3, ZNF845, AATF, CEP131, ARPC2, RPP14,
TNRC6A, JUP, CENPI, HYOU1, CACTIN, RASA2, STK10, CLTA, ACAA2, NUP58, LTBP1, YOD1, ARL8B, HSPA2, F13A1, EXD2, NUP93, KHDRBS3, CAPZA2, INTS3, SRPRB, RAB6A, MME, UHRF1, ARL6IP4,
DNAJC21, SNRNP70, PPFIBP1, GJA1, IMMT, VPS13B, GMPPA, STT3A, RAB32, DDX55, SF3B4, HERC5, EFTUD2, VAC14, DRG2, TPRG1L, LZTS2, GAR1, GNL1, TEX264, LSS, APOL2, DNAJA1, SNRPA1, HSPH1,
HSD17B4, ECI2, TCIRG1, SCP2, HNRNPA2B1, DSTN, RP9, NAA15, ETF1, ILF3, PSME3, AHDC1, HNRNPL, AHCTF1, UBE2L3, LPXN, SNRPC, SLC16A3, SNU13, SPECC1L, EXOC4, RPL10, PPP1R18, LBR, SERPINB1,
PDLIM1, KRI1, SLC35B2, RPL15, PAWR, SKIC3, SAR1B, RAB21, PNPT1, STX5, RBM25, PPM1D, VPS37C, GMPS, FCHSD1, NBR1, MTA2, SERBP1, NKTR, TRIM28, ACSL3, IFIT2, ADSS2, GSTM3, TBC1D5,
VAPB, IQSEC1, GGCT, ZNF593, PHLDB2, PLEC, CSNK2A1, COPS6, TRIM27, RPS23, HNRNPA0, LSM3, PAFAH1B2, PIP4K2A, TUBA1C, MICOS13, YBX3, CLASRP, IPO7, GALNT2, PREB, CKB, PYGL, RBM15, COL11A1,
CDYL, COPS7B, GLT8D1, LMAN1, CNP, VAPA, CORO1B, RPS9, PRRC2B, PUF60, ARID2, DAXX, ISY1, BROX, OPTN, MBOAT7, SNRPD3, RANBP1, COL18A1, DHX9, IQGAP1, TUBGCP2, SMS, FAM3C, ZNFX1,
CALML5, HABP4, ABT1, COL3A1, MAP7, SART3, PGD, DPM1, PRPF38A, HSPA9, DYNLL1, SLU7, UTP4, RPL36AL, P4HB, PDHB, CRYBG1, PLA2G4A, ARHGEF7, ABCB4, PAK2, VPS33A, MAGI2, FYCO1, COL4A2,
SUB1, GRB2, DDX19A, HSPG2, ADSL, RBMS1, MPHOSPH8, ARCN1, TWF1, LTF, OSBPL5, RAB12, TPT1, ABLIM3, S100A6, IDH2, SAFB2, CHMP4B, OGT, SLC25A6, ACTG1, MX1, BCLAF1, GAPDH, PFN2,
CSPG4, SYNPO, FARP1, ANKRD28, RPS13, PTX3, MESD, SF3B2, PUM3, TIAL1, SYAP1, PALS1, PPIE, GET4, TRIM25, WDFY1, PRC1, ATRX, SCCPDH, MECP2, PRRX1, FKBP4, DNAJA3, MAN1A1, FAM120A,
SUPT6H, SMAD3, DHRSX, CAP1, BDH2, UBAC2, ZNF281, KCNN4, CENPB, AP3S1, EMILIN2, NUP88, WDR55, CANX, RBBP5, TOPORS, GRN, ANLN, PTGES3, ACIN1, DHX35, TOMM40, ERP29, CHLSN, BICC1,
C11orf98, PCOLCE, EDEM3, LAMA4, CLUH, ASCC2, EHD4, SP140L, FAM111A, NARS1, RAB3B, CSTF2T, ASS1, PRKCI, POLR1C, GSPT1, DBN1, GNG12, RSF1, NRM, CBR3, MTHFD1, SACM1L, COPB1, PYGB,
TAP1, LIMS1, PAFAH1B1, EXOSC3, SEC22B, NUDT21, BPNT1, LASP1, LOXL1, BLMH, RPL32, STRIP2, WASHC5, RFC4, EHD1, DHX57, CBX5, STAT1, SAMHD1, SEH1L, VPS18, SORBS3, CPPED1, GPX8, CBR1,
ANXA6, HIF1AN, ITGA5, SUMF2, CYFIP1, RPS2, PPL, UBE2K, HBA1, DIS3L, FUBP3, ATP2B4, CAV1, EHMT1, AKR1B1, DHX30, DCP1A, AARS1, NXN, LETM1, ZNF326, NSRP1, GRSF1, CDIPT, MPHOSPH6,
PSMB5, TES, NUDT5, EIF5B, TECR, RBM34, CKMT1A, NSUN2, SIMC1, GALNT6, RNPS1, NDUFV2, CCDC8, MYEF2, LRP1, MRPL50, CCNK, ELOC, PSPC1, ILF2, MBD2, NKAPD1, GEMIN4, DDX3X, SYNPO2,
PPP1R12A, RAP1B, MYL12A, ATP6V1D, DBP, ANXA2, EEF1B2, NUP42, SEC24D, IGF2BP1, GPS1, SERPINE2, BRD1, PPIC, DNAJB9, RPUSD4, SP100, TAF6, AMMECR1L, RRS1, FKBP3, IPO11, CDSN, THOC7, RAB5C,
DEK, LAMB1, RPF2, PRPF40A, TRMT61A, AP2A1, PPP1R7, NEXN, UBR5, EZR, SDC2, CAVIN2, HNRNPF, S100A11, TTN, SCARB2, ESYT1, TCAF1, RNPEP, APOBEC3B, DNAJB11, NKAP, ABCF2, PCBP1, NAV3,
DSG1, ERC1, TRAFD1, HRNR, POF1B, RRP15, CDCA2, PPIL4, MDN1, TMED10, HNRNPH1, GNPAT, CCDC59, MRPS7, GART, NAT10, UFM1, SF3A1, IMPDH2, RABEP2, HSP90B1, TTF1, RAB13, PLEKHA4, FLII,
TNXB, ITGB1, MDH2, LIN7C, TRANK1, FSAF1, NUP50, MGST3, MRPL1, RHOA, YLPM1, INTS7, DBNL, SUMO2, SURF6, RFC2, SKIC8, SH3GL1, RPL6, COL4A3, CALML3, SRRT, SNRPD2, XPO1, EMD,
IDH3A, MX2, CTNND1, POLR1B, EXOSC8, PBDC1, ATIC, YWHAQ, CPSF6, PSMA3, CCDC71L, ADRM1, LARP4, NAMPT, OBSL1, GFUS, PEAK1, CDH11, ACO2, LGALS7, RTN4, DLG1, SURF4, RASSF8, SOD2,
C8orf33, URB2, SERPINH1, TIMM50, INCENP, TOM1, COPG1, DHCR7, MRPL28, CBX3, GNB1, KNG1, PRP4K, SRSF7, RNH1, BLVRB, EIF3H, EMC1, BLM, COPB2, CNN2, ZCCHC8, SNTB2, SDHA, VPS13C,
RBBP8, PTK7, ATP13A1, CTSB, RRAD, S100A4, RAB3GAP1, COL6A1, SNX9, PDCD10, SQLE, PSMA1, TPM4, SMAP2, TMEM109, ACAT1, CALD1, PPIA, DHX36, TRA2B, NACA, ZMYND11, GPC6, RRP9, ASPRV1,
RASA1, RPL38, MRPS9, CDC42BPA, SEC63, ALDOA, RAI1, ZNF668, SPTLC2, TGFBR3, NUP133, POP4, PFKL, URGCP, ZNF638, POLR2J2, ARL6IP6, EEF1G, MRPS14, ESD, MDH1, AZGP1, PHLDB1, MRPS16, GPC1,
PRPF4, PCLO, NCBP1, EIF3D, NEDD1, AURKB, GADD45GIP1, FGA, PHB1, SHANK1, STAU2, ARL1, CBX1, PSMC3, ATP6V1H, SNRPA, HDGFL2, RPL4, CENPP, MACF1, ZDHHC5, HNRNPM, CLEC11A, FOS, RPS6,
IDH1, CRNKL1, HSD17B11, MRPL47, GOLGA2, MRPS15, MRPL2, ASF1A, SCYL1, PSMD2, RNASE7, PPP2R5D, WASF2, VPS29, CPNE2, PSMG1, PJA1, RRBP1, MRPL4, FARSA, DSC1, SRM, KIAA1671, EFHD2, SERPINB6,
CWC27, SLF2, POP1, LENG8, NCLN, OLA1, TDRD7, MATN1, EIF2S2, MRPL43, NEFL, PIK3C3, HSPA1A, ANKRD13A, TMOD3, DHX33, APOB, MBD1, CLIC1, ISG20L2, SNRPB, HMGB1, XPNPEP1, SPAG9, WDR11,
MRPL24, TOP1, ADPRS, FBXW11, NUP98, NAGK, ATP5MF, ARF6, RAP2B, PLSCR1, PHF14, PELP1, STIP1, RPL9, XPO4, MEPCE, C3orf38, NPM1, CENPF, NR3C1, AKR7A2, CSK, LANCL1, RPS27A, TPR,
IARS2, DERL1, INA, ZBTB11, PFKP, SRSF1, TP53BP1, MRPL39, CHMP5, BAZ2A, TFRC, ZC3H18, HBS1L, SENP1, RECQL, PGM1, ADNP, FHL1, CDV3, SHMT2, EIF5, ZFP90, BRIX1, MCM4, GPX4,
CPEB4, ERCC4, CEP128, SH3BP4, THAP12, CCT5, SPTBN1, ATP6V0D1, EXOC7, ELOVL1, PCNA, MAPK3, HRG, KPNA6, MYH9, PSMC6, TAP2, FBN2, TNS1, MTHFD1L, KIF14, RBBP6, PML, CCDC124, PTGS1,
APOBEC3F, RTCA, EEF1E1, ZW10, VIRMA, SART1, S100A9, RAB10, CPSF7, POLR2E, DMKN, USP7, RPLP2, CUL5, DDX42, FHIP2A, NSD2, H3C15, DDX6, NCKAP1, AGPS, RPS4X, RPL8, ERGIC1, NUP205,
SERPINB2, OCC1, APOBEC3C, CCT8, CSRP1, RPL3, PDCD11, MRTO4, IFIH1, MIF, SMCHD1, RSU1, IPO9, DDX54, FNDC1, LAMB2, ATL3, A2ML1, RANBP2, RAB5A, PRKAR1A, ECHS1, UCHL5, FTH1, CNN3,
USP5, SRRM2, PI4KA, WDR74, CWC15, RTCB, HSPB6, UCHL1, COL6A3, IPO4, MRE11, ST13P4, CLNS1A, PSMD7, MMUT, IMPA2, CHMP4A, LANCL2, NEFM, SPCS2, KYAT3, H1-0, POLR2A, CRTAP, SFXN3,
PPP1R12C, HNRNPH3, LUC7L2, IFI16, CUL3, PEBP1, PPP2R1A, DUSP11, EIF4G1, ADD1, RO60, BABAM2, AP3B1, WDR18, CPSF2, CUL4A, CIRBP, IFI6, SVIL, AHSA1, MPDZ, IFIT1, U2AF1, TMEM201, BPNT2,
PJA2, COPZ1, AIMP2, LGALS9, DSP, NDUFS3, PRDX1, SEC24C, OAS3, SUCLG2, METTL13, ELP3, EFR3A, ODF2, RBFOX2, TOLLIP, ARHGAP22, TXNRD1, RAB18, RPL35, FAM120C, LGALS1, RTRAF, RAB35, BUD31,
ZBTB38, LGALS8, RPS3A, PDXDC1, TRIM32, NSDHL, FAM114A1, DOCK10, ALDH2, PARP12, PRKAG1, RBX1, GTPBP10, COPS5, KARS1, ESYT2, BPIFA1, BIRC5, MORF4L2, NGDN, SRP14, CHMP2B, PLIN3, GBF1, RBM19,
CPNE3, ACTR2, THUMPD3, ANXA4, IFITM3, RPLP1, GLB1, SDC3, MRPL37, PRSS23, PRDX6, SF3A2, PPAN, SUPT16H, GNL2, MEAF6, TSPAN3, RCN2, CHMP1B, MVK, PIGR, SLC25A11, EFEMP2, PWP1, KEAP1,
SAFB, CCDC9, DYNC1I2, SAP30BP, IGBP1, NUP153, ACAA1, STEEP1, WBP11, NMD3, FIS1, EIF2B2, UGDH, PBXIP1, PSMA6, FASN, HOOK3, RTF1, ADM, POFUT1, IGHMBP2, EIF3M, LYZ, THOC2, CASP3,
MPG, XRN2, EPS8L2, NUB1, AIP, PSMD5, GLUD1, PSMD9, PADI1, VAMP7, HUWE1, PRPF31, ATP5MK, MYLK, SLTM, MYADM, NAP1L1, SCFD1, EDC3, COTL1, RHOG, KLC2, CAPG, ARPC1B, RMDN3,
BAG3, RAB5B, RPSA, GPATCH1, DPYSL3, ACTR3, TBL2, SRPK1, HSP90AB1, KIF5B, CCAR1, FKBP15, KDELR1, SEC61A1, TRMT10C, UBFD1, NSMCE3, SIPA1L3, DDX5, MRPL11, SKP1, AFG2B, TBX3, ETHE1, EPB41L2,
NDUFA10, ARF4, APEH, PRDX5, PLG, RPS7, CLTB, NUP54, ERH, SERPINB3, SNX6, HSPB1, SNTB1, ARGLU1, PTGR1, TCAF2, VAT1, TRIM11, ZNF800, PSMB2, EMILIN1, CNOT12, CAVIN3, CYB5R3, CENPV,
ABRAXAS2, ATG3, HERC2, NUCB2, ERAP1, CEP170, FKBP8, DYNC1LI2, TMEM214, MICAL1, WASHC2A, ARHGEF1, SQOR, DDX27, THSD4, ITPA, COPS3, SFRP1, SSBP1, CCDC9B, CIZ1, UBASH3B, TKT, SYF2, ISG15,
MAK16, NPLOC4, ARHGAP23, EIF4B, SF3A3, EGFR, RPS14, DNAJC10, OTUD4, SIPA1L1, TXLNA, LPP, DNAJB4, MUC19, B2M, TMEM209, EIF2B5, C1orf35, ACLY, PLCE1, PTGS2, RPS16, TJP1, NFKB2, SLC3A2,
PSAT1, NIBAN2, NHP2, RHBDF1, GLYR1, ALDH1B1, UTP15, MAGOH, SLX9, CAPZA1, PRKCA, RPS27, CARS1, ARPC5, FKBP11, LIMA1, FXR2, ITGA3, HADHB, PEPD, SNRPF, GPX1, TNPO1, TAF4, PCMT1,
PIP4K2B, SREK1, WASHC4, SPTAN1, CCT2, LDHB, FAP, NMT1, AMOTL1, RRP7A, DDX28, GSK3B, USP10, WDR75, TARDBP, MTREX, RBMS2, ATP6V1A, PPIL2, MRPL12, APOBEC3G, SNRNP200, SMC4, EML4, HSPA4,
RIOK3, OSBPL3, RAB11B, PCBP2, OSBPL8, EXOSC6, LTV1, DDX47, DDX31, NPEPPS, RIOK2, GBE1, RBBP4, MFF, EMC2, PAFAH1B3, MRPL27, PAXBP1, AKAP12, RAB3D, CCAR2, RAB2A, MRPS23, RSBN1, FARSB,
RNMT, SSR4, THBS1, MAP2K3, CCDC86, TGM3, ATP5PB, VTN, CUL7, ALDH1L2, SPCS3, SCAF11, RBMX2, AFG2A, RPL7L1, WDR46, SNRNP40, CORO2B, YWHAB, PXDN, CTSK, PPA1, HADHA, SLC25A13, CRKL,
NCOA4, LONP1, CCDC137, WDR33, SUCLG1, TFPI2, TRMT1L, PLRG1, ZNF280C, P3H3, LMNA, LAMC1, CDH2, IPO5, NUP35, PSMB4, UTP11, RNF114, RPS3, UBTF, CSTA, MRPL49, UBR4, SPTY2D1, UTP14A,
ALDH18A1, FABP5, RPL17, MED1, ACAT2, BOP1, ZNF579, NUFIP2, ZC3H4, CLK4, KLHL11, KIF23, RPS15A, RSL24D1, ZC3HAV1, ATP7B, METAP1, CCT7, PSMB6, CDC5L, ZFYVE1, DDX50, GNL3, RMP64, RIGI,
S100A8, FAM120B, CKAP4, H1-5, SRSF8, SFXN1, LRRFIP1, STING1, FDFT1, CACYBP, STK3, C1QBP, RPL13A, CLTC, ZBTB20, BTF3, EIF4E2, TLN2, SRSF6, SBDS, SYNE2, RBPMS, ARHGAP18, SYNM, MYO9B,
CPNE1, STX12, NVL, SHROOM3, MAP7D1, HNRNPD, COPG2, KCMF1, SGCE, DNM1, TBC1D2, ZCCHC3, KIF2A, SSR1, WDR5, HEATR1, LACC1, FUS, SEC24A, TMED2, RPL10A, UGGT1, SGCB, TAF15, DDX10,
KIF7, NOP53, CCDC50, GGH, EIF3I, LARP4B, DHX8, KHDRBS1, PSMD12, PRKRA, RBMX, CALCOCO1, DTX3L, RBM17, ZNF574, EIF2B1, CDKN2AIP, ALDH1A1, KLK7, HNRNPDL, MCM6, RPS10, TGM2, PSMD1, MRPL21,
IFIT3, YBX1, ADH5, TNC, CEBPZ, RAE1, CIRSR, TRMT112, PRKACA, STRN, NEK9, PNPLA6, ARHGDIA, GOLGB1, CPA4, POLDIP3, SGTA, MAN1B1, SNX18, DDX60L, MAGI1, PSMD13, MRPS34, FRMD4A, TASOR,
PABPC4, GET3, ZYX, AKR1A1, GOLPH3L, TPD52L2, DUSP12, DHRS7, SPATS2L, RAB7A, DST, PFDN5, VCP, SKIC2, OTUB1, RPL30, RPL12, ABCE1, MRPS35, MRPL19, FLG2, PRDX4, SRC, C2CD2, SNRPD1,
CAMK2B, RAB43, C1QC, NF2, MRPL41, CNN1, NRBP1, CDK5RAP3, ATP5PO, FBLN2, POLR1A, RPL27A, PDIA5, RPL26, MAVS, GAPDHS, EHD3, DDX21, NFATC4, ALYREF, KHSRP, CDC40, PAF1, MAGED1, DPP4,
GNE, PIGS, ANKFY1, UFD1, CASC3, FLNC, PARN, HOMER3, GDF15, FXR1, EPS15, WNK4, QARS, CDK11B, PSMD11, PKP1, AK1, GTPBP1, NSA2, QPCTL, DCTN2, RIC8A, CARM1, PSMC2, EIF3C,
FAU, ARID5B, MRPS21, ZNF622, AKAP9, H4C1, GFPT1, FBL, ZC3H11A, AKAP8, EIF4A3, RBM8A, ABCF1, ABCF3, NXF1, OAS1, CALM1, LEMD2, HNRNPH2, RPS24, DUSP3, NUP62, COL1A1, DAB2, NME2,
RPRD1B, CENPN, ZC3H14, NUP107, NUDT16L1, ALDH3A2, NKRF, PRMT5, GLE1, CCNL1, ITPR3, CEMIP, NCEH1, PDCD4, MKI67, KPNA2, VTI1B, DNMT1, NCCRP1, SMC6, GABARAPL2, MAN2A1, CSDE1, DOT1L, CAV2,
CYBRD1, PSMB1, TGM1, HIRA, ARMCX4, SYNE1, MRPS28, PTPN13, SREK1IP1, WASH2P, PHAX, ASNS, WDR64, TMEM33, PSMD6, MRPS30, ALDH9A1, EIF2AK2, PBRM1, CCT4, CCT3, POSTN, SCRN1, ERP44, CSE1L,
NDC1, PARD3, SRFBP1, NEMF, FSIP2, DDOST, SMC5, TFIP11, RPL31, NSF, DNAJC30, RPL37A, TRIM14, NCOA5, SDF4, VPS37B, PSMD8, ERLIN1, SPTLC1, TMEM43, ARAF, CAVIN1, MTA1, SRSF10, TBC1D15,
NID2, SERPINB8, MAP4K4, TXN, PTPA, TRADD, SAR1A, PABPC1, HSP90AA1, FNDC3B, FEN1, NSL1, EPSTI1, COL1A2, INTS1, XAB2, ASH2L, SPECC1, GLIPR2, ITPRID2, RPS18, CMSS1, FLT1, RPL24, TGFBI,
PNISR, TOR4A, XRCC6, EBNA1BP2, EIF5A, RBM14, TMF1, CD109, CLPX, EDC4, CMPK1, SNRPG, CENPL, TALDO1, TXNDC5, APMAP, PLOD1, MXRA5, RAI14, RPP25, PRKCSH, RPL21, VPS35, CRABP2, CDC37,
RPL22, CD44, SCRIB, RBM10, RPS12, SULF1, NDUFS1, CENPK, RBM22, GOLGA5, CPT1A, CHD4, MATR3, ENY2, TIMM44, TNPO3, DNM1L, CALU, CDC42, UTP23, FERMT2, ARMC9, HBB, SH3KBP1, NAPG,
SLC25A12, MTA3, ADAR, TNIP1, GBA1, STOML2, HSPA5, ALDH16A1, GPD2, MCM7, PICALM, FYTTD1, ACTN4, FILIP1L, RPL22L1, POM121, SEC23A, USP47, CSTB, UACA, CRYAB, PAPSS1, KIRREL1, SRPRA, ANXA11,
KRR1, TRIM56, ADD3, MRPL54, FGB, LMAN2, WARS1, NDUFA5, IMP3, VDAC2, XPC, FKBP1A, OCIAD1, PEX14, RALA, EPG5, IL33, DTD1, ATP5F1A, POP7, UAP1, LSM14B, GCN1, CSRP2, RDH11,
LRRFIP2, MAPK1, MRPL23, FTSJ3, PPP2CB, CCT6A, LMNB1, EIF6, U2SURP, NDUFS7, P4HA2, PDLIM5, RPL11, EIF2A, NIBAN1, GALK1, PSMB8, SYNE3, RRAS2, NUP160, RTTN, ERLIN2, ACACA, STAU1, BUB3,
MORC3, P3H4, YARS1, PFKM, RPS27L, DNAJC16, LMO7, CTBP1, PPHLN1, MFAP1, RPN2

Study: PMC5111403
